# Flubendazole-1200 mg/kg in Corn Oil-Rat-Liver-3d

Organism: Rattus norvegicus
Source: Enrichr library DrugMatrix
Set type: genes differentially expressed in rat or human cells and tissues after a compound
Resource: https://ntp.niehs.nih.gov/drugmatrix/

Up-regulated or higher (276):
Pttg1ip, Klf9, Vtn, Pcca, Hspa8, Dpyd, Wbp1l, Kynu, Hsd17b12, Gclc, Plg, Tfrc, Nrbp2, Tnfrsf12a, Fgb, Psma1, Acly, Serpina3c, Arg1, Myh9, Serp1, Sumo3, Pecr, Rpl6, Cand1,
Gda, S100a9, Gstm1, Scarb1, Ggh, Ccdc47, Akr7a3, Pah, Cycs, Rida, Gldc, Tmed2, Comt, Atp5mc3, Maob, Tsc22d1, Spp2, RGD1309362, Cxcl1, Apoc1, Rab5if, Spag9, Puf60, Hspb8, Slco1a1,
Glul, Acsl1, Uso1, Sds, Rpl10, Gstt3, Copb2, Mpc1, Slc37a4, Nnt, Me1, Slc38a2, A2m, Rbis, Glod5, Minpp1, Serpina3m, Cfi, Dst, Tollip, Taldo1, Slc16a1, Tpm4, Gars1, Ube2b,
Spcs3, Cyp2c11, Notch2, Rps6, Npm1, Zfp354a, Nipsnap1, Fbxw11, Ldha, Hao2, Azgp1, Lcat, Pfkfb1, Sdf2l1, Diaph1, Cdc50a, Ubl3, Stac3, Tmem50a, Tat, Cyp2a2, Atg101, Canx, Abcb11, Ca3,
Pon1, Nipsnap3a, Uox, Slc25a20, Pck1, Herpud1, Stat3, Slc27a2, Osbpl9, Mtss1, Aadat, Sod2, Hmgcs1, Nudt21, Slco1a8, Ivns1abp, Pgrmc1, Arl8b, Gls2, Uqcrc2, Atp1b1, Ndufb8, Sec11a, Rdh11, Proc,
Dpys, Mtx2, Tgfbr1, Cd74, Use1, Eef2, Cyb5a, Ctsl, Cdh1, Sult1a1, Mtch2, Arhgef7, Khk, Eif5, Gbe1, Ddx1, Otc, Retreg1, Pgk1, Rraga, Tm4sf4, Nudt4, Hmox1, Hp, Prdx4,
Hmgn1, Map2k5, Ap1ar, Cd302, LOC302085, Hmgcr, Sdf4, Cyp2c22, Cdkn1a, Gsta2, Lamp2, Rapgef5, Tst, Atad1, Pigr, Gdi2, Rcl1, Pcbp1, Top1, Cyp51, Enc1, Ccl6, Usp14, LOC498277, Mrfap1,
Ctsc, Sult1e1, Bsg, Ndel1, Cyp2e1, Serpina3n, Il1rap, SULT1C1, Secisbp2l, Dhtkd1, Slc7a9, Smim14, Cela1, Lurap1l, Pnp, Ttn, Slc10a1, Cavin3, Il6r, Crem, Cyp2c6, Pdlim1, Slc22a18, Eif2s1, Tmem176a,
Acta2, Acaa2, Mtarc1, Atp5po, Cd63, Etf1, Rdh16, Atp6v1c1, Fmo1, Rbp1, C9, RT1-Da, Tcp1, Insig2, Cdo1, Mrps31, HSD3B, Cyp3a18, Scp2, Palm2akap2, Ube2g2, Dsp, Rbm39, Ephx1, Cyp3a23-3a1,
Egfr, Glyatl2, Apoa5, Rab29, Cldn3, Tsku, Atp5pb, Apoa1, Pnpla2, Ipo7, C4bpa, Nme1, Atp2b1, Cltc, Gnmt, Rpl10a, Ubqln1, Bckdhb, Rpl39, Srsf11, Slc19a2, Nedd4l, Cd14, Akr1a1, Trak2,
G3bp2, Ugt2b15, Nr3c1, Cth, Ddc, Eif3a, Hspa5, Cox7b, Dio1, Ece1, Nt5e, Srxn1, Chka, Vmp1, Prdx1, Zfp189, Adi1, Ppp2ca, Ctss, Ldhal1, Enpp2, Ethe1, Crot, Dstn, Snx5,
Parp16

Down-regulated or lower (324):
Abcc6, Abhd14b, Abhd2, Acaa1b, Acads, Acox1, Acox2, Acsl4, Acy1, Adh1c, Adtrp, Agpat2, Akr1d1, Alad, Alas2, Alb, Amacr, Amfr, Ang, Ankrd13c, Aox1, Apcs, Apoa2, Apoe, Arhgef3,
Asgr1, Asic3, Atf3, Atp5f1a, Atp5mc2, Atp6v0b, Banf1, Bcap31, Bri3, Btf3, Btg2, C17h6orf62-ps1, C2, C3, C4bpb, Carhsp1, Cbs, Ccdc126, Cdip1, CES5, Chac1, Chchd3, Chpt1, Chst10, Churc1,
Cideb, Cisd1, Clpx, Clta, Cmbl, Commd5, Cope, Cops9, Copz1, Cp, Cpb2, Crat, Creld2, Ctdsp1, Cxcl12, Cxxc5, Cyp1a2, Cyp4f6, Dapk1, Dcxr, Ddhd1, Ddx27, Depp1, Dgat2, Dnpep,
Dram2, Ebp, Ebpl, Eci3, Eef1b2, Eef1g, Ehhadh, Ei24, Emc2, Ephx2, Erlin1, Esd, Etfb, F5, Faap24, Fabp1, Fads1, Fads2, Fahd2a, Fam91a1, Fasn, Fbxo9, Fcgrt, Fcna, Fetub,
Fmo5, Fos, Foxa2, Ftcd, Furin, G0s2, G6pc1, Gabarap, Gadd45a, Gadd45gip1, Gamt, Gc, Gckr, Gjb1, Gk, Gne, Grhpr, Gsta3, Hacd2, Hacl1, Hadh, Hexa, Hhex, Hibadh, Hnrnpm,
Hpn, Hrg, Hsd17b2, Hsd17b6, Ibsp, Icam1, Id2, Id3, Ier2, Il33, Ing4, Ip6k1, Itih3, Itih4, Jun, Kank1, Katnbl1, Kcna2, Lage3, Lamtor2, Larp7, Lhpp, Lipc, Luc7l2, Macrod1,
Macroh2a1, Manf, Mavs, Mcrip2, Mgst1, Micos10, Mif, Mpnd, Mrpl18, Mrpl28, Mrpl41, Mrps12, Mrps24, Mrps5, Mst1, Mtarc2, Mxd4, Nae1, Naxd, Ncbp1, Ncln, Ndufa3, Ndufb10, Ndufb5, Ndufb7,
Ndufs7, Ndufv2, Nedd8, Nfe2l2, Nit1, Nlgn2, Nme2, Nme3, Nop10, Npc2, Nqo1, Nr0b2, Nrep, Nsdhl, Ntmt1, Nupr1, Oaf, Onecut1, Osgin1, P4hb, Pabir1, Pacc1, Pdia3, Pdia4, Pex5,
Pfdn1, Pfdn5, Pgap6, Pgrmc2, Phb2, Pigu, Pitpnb, Pklr, Plaat3, Plin3, Plk2, Plpp3, Pmvk, Pole4, Pon2, Pop5, Ppdpf, Ppp1r3c, Prelid1, Prlr, Prodh2, Prph, Psenen, Psmb10, Psmb4,
Psmb7, Psme1, Psmg1, Pts, Pxmp2, Ran, Rarres2, Rbbp7, Rcbtb2, Rdh7, Reln, Retsat, RGD1561181, RGD1564906, RGD1565157, Rnaset2, Rnd2, Rnf130, Rnf19a, Rpl12, Rpl21, Rpl23, Rpl29, Rpl35a, Rps10,
Rps17, Rps19, Rps3a, Rps8, Rpsa, Samm50, Sar1b, Sc5d, Scn4a, Sdc2, Sdhb, Selenoh, Selenop, Selenow, Serf2, Serpina10, Serpind1, Shmt2, Slc25a10, Slc25a25, Slc25a30, Slc38a3, Slc6a13, Slco2b1, Smpd1,
Snrnp25, Snx3, Sod1, Sparc, Sptbn1, Srd5a1, Srrm2, St3gal6, Stap2, Stard10, Stau1, Sub1, Sult2a1, Swi5, Tacr1, Tbca, Tfam, Timm10, Tmed7, Tmed9, Tmem11, Tmem134, Tmem14c, Tmem183a, Tmem256,
Tmem97, Tnfrsf9, Tprg1l, Tpsb2, Tpt1, Tram1, Ttc13, Txn1, Tyrobp, Ube2l6, Ubl4a, Ugp2, Upb1, Uqcrh, Urah, Urod, Vegfa, Vrk3, Wbp2, Wsb2, Xylb, Zfand6, Zfp36, Zfp36l1
